Organism: Homo sapiens
Source: Enrichr library LINCS L1000 Chem Pert
Set type: genes differentially expressed after treatment with a drug or compound
Resource: https://clue.io/

Up-regulated or higher (4):
APOC4, ASB4, TAFAZZIN, DTX2

Down-regulated or lower (7):
- OPLAH (5-oxoprolinase, ATP-hydrolysing)
- DCAF7 (DDB1 and CUL4 associated factor 7)
- ATRX (ATRX chromatin remodeler)
- NREP (neuronal regeneration related protein)
- ANKRD36BP2 (ankyrin repeat domain 36B pseudogene 2)
- KLHL21 (kelch like family member 21)
- ALOX5AP (arachidonate 5-lipoxygenase activating protein)

Gene list: CPC014 MCF7 6H-s1039-10.0
